Organism: Homo sapiens
Source: Harmonizome dataset NIBR DRUG-seq U2OS MoA Box Gene Expression Profiles
Set type: drug perturbation
Association: gene-drug perturbation associations by differential expression of gene following drug perturbation
Measurement: gene expression by RNA-seq

Increased expression (8):
FAU MYL2 AKR1B15 LSM7 KISS1 ATP6V0B LGALS1 RPS9

Decreased expression (1):
AIFM1

Gene set: BC-81-LO06_1uM
Dose=1uM, 4-(1H-1,2,3-Triazol-1-YL)benzaldehyde (Novartis, 10844943)
Link: https://pubchem.ncbi.nlm.nih.gov/compound/10844943
